MST1R knockdown 96h HA1E
Homo sapiens, Enrichr library L1000 Kinase and GPCR Perturbations

Set type: genes differentially expressed after knockdown, knockout, mutation or overexpression of the named gene
Resource: https://clue.io/

Up-regulated or higher (300):
ABCC5 ACOXL ADAM3A ADAM7 ADAMTS20 ADAMTS6 ADCY10 ADGB AGGF1 AKAP6 AMELX ANKRD36BP2 ANKRD40CL AOC4P ATAD5 ATP1B4 ATP2B3 ATXN3L B3GALT5 BAIAP2L2 BCO1 BPESC1 BRS3 BSDC1 C22orf46P
C3orf36 C5 CCDC144A CD101 CDY1 CEP152 CERNA1 CES1 CFAP43 CFAP46 CFAP68 CHRNB4 CIITA CLCA3P CNTNAP3B COL4A3 COL4A4 COQ8B COX4I1 CRISP1 CRISP2 CYTH2 DCAF1 DCAF13 DDR1-DT
DEFB126 DIAPH3 DKFZP434C153 DLGAP1 DMC1 DNAJC28 DNAJC4 DNASE2B DOCK9 DRD3 DYM E2F1 EDDM3A EDDM3B EEF1A1 ELSPBP1 EP300 EPB41L4A EPPIN ERC2-IT1 ETFB EVI5 EZH1 FAH FAM106A
FAM204A FAM224A FBXO4 FBXW4P1 FCGR1A FLJ11292 FLJ20712 FOXD3 FOXE3 FOXO4 FSTL4 GABRA3 GCM2 GNRH1 GON4L GP6 GPR135 GPR32 GPR75 GPR85 GPX5 GRM8 GYPE H4C1 HBP1
HCG9 HCRTR2 HEXA-AS1 HNF4A HNRNPA3P1 HOXA2 HOXD3 HRH4 HS3ST3B1 IFNA2 IFT20 ILF3 IMPG1 IQCH IRGQ KCNK13 KCNK7 KDM5A KEAP1 KIAA0087 KNL1 KRT19P2 KRT84 KRTAP1-3 KRTAP9-9
LILRB5 LINC01587 LLPH LOC100127886 LOC100287483 LOC100505960 LOC1720 LOC257152 LOC57399 LOC646934 LOC647070 LOC729164 LRRC40 LY6G6E MACO1 MAGEB3 MAGEB4 MAST2 MBTD1 MC2R MCF2 MCF2L2 MCM3 MED14 MEGF8
MGAT5 MGC12488 MGC13053 MINAR1 MLLT1 MLNR MRTFA MSH4 MTCL2 MTMR10 MTMR3 MTRF1L MYH15 MYO3A MYO7B N4BP2L2-IT2 NDUFAF5 NDUFAF7 NEUROG1 NFS1 NOX3 NPHP1 NPVF NRDE2 NUDT13
OPRM1 OR2F2 OR2J2 OR3A1 OR7C1 ORAI2 P2RX3 PCDH11X PCDH11Y PDE6C PHF14 PIK3CG PIWIL1 PLA2R1 POU2F1 PPEF2 PPIAL4A PRDM2 PRO2012 PRO2964 PROZ PTH PURG QRICH1 RAB40A
RAB9BP1 RAD21L1 RALGPS1 RARS2 RASAL2 RAVER2 RBM26 RBP4 REPS1 RFPL3S RFX3 ROBO4 ROS1 RPGRIP1L RPL17 RPL23A RPL32 RPL41 RPL7A RPS10 RPS13 RPS18 RPS19 RPS20 RPS23
RPS24 RPS27 RPS4X RPS6 RREB1 RTF1 SAP130 SBNO1 SCN11A SCN8A SEC63 SEMA3D SLC25A30 SLC2A4 SLC35F2 SLC4A10 SLC5A12 SLCO1A2 SMC3 SNRNP200 SOX18 SPATA31C2 SPATA31F2P SPICE1 SPIDR
SPO11 SPTLC3 SRP14 SRSF11 STX4 SUGP1 SYCE1L TAPT1 TAS2R14 TAS2R9 TBC1D1 TBR1 TEX12 TF THNSL1 TLL1 TMEM143 TMEM212 TMPRSS15 TMUB2 TONSL TPT1 TRMT11 TRMT44 TRPC5
TSGA10 TSPAN2 TTTY2 URB1 USH2A VENTXP1 VEZT VHL VPS13B VPS41 ZC3H7B ZIC4 ZNF157 ZNF214 ZNF254 ZNF355P ZNF362 ZNF41 ZNF471 ZNF492 ZNF518A ZNF674 ZNF695 ZNF780B ZNF80

Down-regulated or lower (300):
DOCK6, PCMT1, GAN, CCKAR, MAP3K14, HOXA6, DRG2, ZNF276, UTP18, POU3F1, MBTPS2, NLE1, ZBTB7B, CASS4, GSTT4, ZMYM6, KIAA0586, MLX, ARFRP1, CDC25A, RASSF7, TMCO1, GADD45A, MOS, FGF23,
GPR173, PIGO, GFRA3, CNDP2, PVT1, ADAMTS8, CEACAM3, GTF2H1, POU6F1, NRL, KISS1, DCAKD, FHL2, EEF1E1, HIGD1B, OSM, HTR3B, SCLY, WDR4, TOP3A, BMP8B, MTNR1B, KSR1, CACNA1F, ACTB,
PSMD4, CD40LG, IGHG1, ZNHIT2, RSPH6A, HDAC6, PSG1, DCHS2, GTF3C4, BRF1, PGRMC1, SNTB2, MTNAP1, NAA35, CLDN11, HEYL, PRKACG, TRMT61A, INE1, ATG10, ZCCHC4, CLCN1, COPB2, TFAP4, SUPT20H,
H3C6, ABCG4, HUS1, ODAD2, CABP2, CRTAM, ATP2C1, GNAT1, TTC39A, EMC1, TIMP1, NPPB, LGALS14, GEMIN2, CST8, SCNN1D, BTK, FAM153A, NPAS3, TRPC2, RPAIN, CYP7B1, CRYBA4, TM9SF3, OBSCN,
ELAC2, SCAND2P, CCDC81, URB2, PSG9, ECE2, WNT2, PPP2CB, VWA7, BEST1, FGF17, KRT8P12, LOC100130741, AQP6, IHH, GJA9, TCP11L1, POU3F3, GHSR, LMX1B, CDX4, TRMO, NOP56, KCNF1, UBE2C,
CYREN, RBM12B-AS1, PLAAT2, DNAJC11, TIMM9, NECTIN1, NMD3, GRM2, LOC440792, RRP8, METTL5, DNAH3, ADAM30, GLP1R, CDKL5, OR2H1, RASA3, ADCYAP1R1, MTSS2, DKFZP434A062, MTHFR, KCMF1, UBIAD1, ZBTB32, TRIM25,
LOXL2, PIN1, KLK15, TEDAR, GNL3LP1, SLC5A2, MMP25, PRY, CROCCP3, CRYGC, OSGIN2, SRPX2, PTPN1, BMP8A, KCNQ4, RHO, ELK1, TP53TG5, UMPS, UCP3, TMLHE, FNDC8, PCDHA3, APBA1, DHRS12,
PTPN21, MYEF2, FAM120A, ARR3, STX2, FARSA, DDX31, ARHGEF26, TRBV10-2, MRM1, NOS1, FLT3LG, DCLRE1B, HTR5A, LDLR, TRA2B, KCNA10, STX6, CNNM1, RER1, PLA2G5, IFNA17, ART1, MAPK9, TAPBP,
MTMR8, NCR2, LIMK1, RBMS2, ANXA2P3, LINS1, TBX5, CDC20, DNAJA4, GRM4, TPSG1, IRS4, PRICKLE3, PIWIL2, COA7, INO80D, UTF1, KCNJ9, CRHR2, NRF1, AP4S1, NGDN, ALX3, GUCY2D, DUX4L8,
OPRL1, AGER, HROB, FOXA2, ATP9B, RNF126P1, KLHL18, KRT37, PTCH2, PCBD1, EDC3, FGF6, EEF1AKMT2, TUB, CAMK4, MKRN7P, CBLB, HSPA8, DOC2B, PDX1, PLA2G3, PLEKHH3, ZNF484, CHRNA6, CHRNE,
CLDN9, KIF1C, EXOG, PRR34, LHX5, APBB1IP, GRIP1, TNK1, ZNF442, RND3, PSMA1, ATOH1, TRADD, ABI2, HOXD12, RPS15A, ADAM20, TLCD3A, DKK2, JAK3, ZNF79, ANK2, WDR74, TAP2, OR1F2P,
GRIP2, CSF2, POLDIP3, CDKN2A-AS1, TMEM40, GPR37L1, ZKSCAN3, MYC, PNO1, PLK3, PCDHB11, DCAF17, PAX7, EFCC1, CD6, CACNA1I, PUF60, NGB, AMELY, SOCS3, S1PR2, MBNL1, LRP10, KRTAP5-9, SLC12A4
